AB-14-QA30_0.01uM
Homo sapiens, Harmonizome dataset NIBR DRUG-seq U2OS MoA Box Gene Expression Profiles

Dose=0.01uM (Novartis)

Set type: drug perturbation
Association: gene-drug perturbation associations by differential expression of gene following drug perturbation
Measurement: gene expression by RNA-seq

Increased expression (4):
THOC6, COPZ1, RPS18, PRRX2
